Organism: Homo sapiens
Source: Harmonizome dataset CMAP Signatures of Differentially Expressed Genes for Small Molecules
Set type: small molecule perturbation
Association: gene-small molecule associations by differential expression of gene following small molecule perturbation
Measurement: gene expression by microarray

Increased expression (98):
- ABLIM3 (actin binding LIM protein family member 3)
- ADCY6 (adenylate cyclase 6)
- AKR1C1 (aldo-keto reductase family 1 member C1)
- ANKZF1 (ankyrin repeat and zinc finger peptidyl tRNA hydrolase 1)
- ASB1 (ankyrin repeat and SOCS box containing 1)
- ATAD3A (ATPase family AAA domain containing 3A)
- ATAD5 (ATPase family AAA domain containing 5)
- BLTP1 (bridge-like lipid transfer protein family member 1)
- BRF2 (BRF2 general transcription factor IIIB subunit)
- BTF3P11 (basic transcription factor 3 pseudogene 11)
- C8A (complement C8 alpha chain)
- CACNA1A (calcium voltage-gated channel subunit alpha1 A)
- CACNB1 (calcium voltage-gated channel auxiliary subunit beta 1)
- CALD1 (caldesmon 1)
- CCL27 (C-C motif chemokine ligand 27)
- CD8A (CD8 subunit alpha)
- CDADC1 (cytidine and dCMP deaminase domain containing 1)
- CSF1R (colony stimulating factor 1 receptor)
- CTDSPL (CTD small phosphatase like)
- DNAH3 (dynein axonemal heavy chain 3)
- DOK2 (docking protein 2)
- DOK4 (docking protein 4)
- DPH5 (diphthamide biosynthesis 5)
- ECE1 (endothelin converting enzyme 1)
- ERAP1 (endoplasmic reticulum aminopeptidase 1)
- ERP44 (endoplasmic reticulum protein 44)
- FLCN (folliculin)
- FLJ11292
- FN1 (fibronectin 1)
- GLS (glutaminase)
- GOLGA8A (golgin A8 family member A)
- HNMT (histamine N-methyltransferase)
- HSPB6 (heat shock protein family B (small) member 6)
- IGFBP3 (insulin like growth factor binding protein 3)
- IGL (immunoglobulin lambda locus)
- IL27RA (interleukin 27 receptor subunit alpha)
- JAG2 (jagged canonical Notch ligand 2)
- KCNIP1 (potassium voltage-gated channel interacting protein 1)
- LOC390998
- LRRTM2 (leucine rich repeat transmembrane neuronal 2)
- MAP3K12 (mitogen-activated protein kinase kinase kinase 12)
- MAPK7 (mitogen-activated protein kinase 7)
- MARK4 (microtubule affinity regulating kinase 4)
- MDM4 (MDM4 regulator of p53)
- MED6 (mediator complex subunit 6)
- MICAL1 (microtubule associated monooxygenase, calponin and LIM domain containing 1)
- MMP19 (matrix metallopeptidase 19)
- MSL3 (MSL complex subunit 3)
- MTARC2 (mitochondrial amidoxime reducing component 2)
- MUL1 (mitochondrial E3 ubiquitin protein ligase 1)
- NAB2 (NGFI-A binding protein 2)
- NEK3 (NIMA related kinase 3)
- NPTX1 (neuronal pentraxin 1)
- NR2C1 (nuclear receptor subfamily 2 group C member 1)
- NR4A2 (nuclear receptor subfamily 4 group A member 2)
- ONECUT2 (one cut homeobox 2)
- OPRPN (opiorphin prepropeptide)
- OPTN (optineurin)
- PAOX (polyamine oxidase)
- PCDHA5 (protocadherin alpha 5)
- PCDHGA1 (protocadherin gamma subfamily A, 1)
- PECR (peroxisomal trans-2-enoyl-CoA reductase)
- PGBD5 (piggyBac transposable element derived 5)
- POM121L2 (POM121 transmembrane nucleoporin like 2)
- PRELP (proline and arginine rich end leucine rich repeat protein)
- PRPH (peripherin)
- PTPN21 (protein tyrosine phosphatase non-receptor type 21)
- PTPN22 (protein tyrosine phosphatase non-receptor type 22)
- RABGAP1L (RAB GTPase activating protein 1 like)
- RANBP3 (RAN binding protein 3)
- RNASEH2B (ribonuclease H2 subunit B)
- RNFT2 (ring finger protein, transmembrane 2)
- RP2 (RP2 activator of ARL3 GTPase)
- RUFY3 (RUN and FYVE domain containing 3)
- SARM1 (sterile alpha and TIR motif containing 1)
- SCRN3 (secernin 3)
- SLC1A4 (solute carrier family 1 member 4)
- SLC43A3 (solute carrier family 43 member 3)
- SOS2 (SOS Ras/Rho guanine nucleotide exchange factor 2)
- SP100 (SP100 nuclear body protein)
- SRPK2 (SRSF protein kinase 2)
- STYK1 (STY kinase 1)
- SUGP1 (SURP and G-patch domain containing 1)
- SYNE3 (spectrin repeat containing nuclear envelope family member 3)
- TBL1Y (transducin beta like 1 Y-linked)
- TIAL1 (TIA1 cytotoxic granule associated RNA binding protein like 1)
- TRAF6 (TNF receptor associated factor 6)
- ULK2 (unc-51 like autophagy activating kinase 2)
- VDAC3 (voltage dependent anion channel 3)
- VEGFC (vascular endothelial growth factor C)
- VN1R1 (vomeronasal 1 receptor 1)
- VNN2 (vanin 2)
- YY1 (YY1 transcription factor)
- YY2 (YY2 transcription factor)
- ZFPL1 (zinc finger protein like 1)
- ZFYVE9 (zinc finger FYVE-type containing 9)
- ZNF589 (zinc finger protein 589)
- ZSCAN26 (zinc finger and SCAN domain containing 26)

Decreased expression (97):
ABCF3, AMDHD2, AMPD2, ARHGAP45, ARHGAP5, ARID4A, AUH, AXIN1, BAP1, CAPG, CHMP6, CHMP7, CLDN4, CLDND1, COCH, CORO2A, DHDDS, DLEU2, DNAJC12, DNMBP, EEIG1, EMD, ENTPD6, ERCC1, FASTKD5,
FBXL14, FBXL15, FKBPL, FSD1, GAA, GIT1, GLI3, GMEB1, GNB2, HLA-DRB1, HOMER2, HOXC11, KCNMB3, KCTD20, KIF16B, KPTN, LAMA3, LEMD3, LGR4, LOC730101, LY6G5C, MNS1, MOCS3, MORC3, MPI,
MXD3, NCSTN, NFKBIE, NME6, NR1D2, OCEL1, PARD6A, PCBP4, PCOLCE2, PCSK7, PFDN1, PIGL, PIK3C2B, PLD3, PP14571, PTPN9, RCBTB1, REEP4, RHPN1-AS1, RLF, RNF38, RPRD2, SCAP, SLC10A3, SLC19A2,
SLC25A22, SLC29A3, SMAD7, SPECC1L, STRN4, TBL1XR1, TFB1M, TIMM9, TLE5, TMEM127, TRAPPC6A, TRIM25, TRMT2A, TSPAN1, UNC13B, USP18, USP5, VPS11, XRCC1, ZDHHC18, ZNF165, ZNF8

Gene list: trioxysalen-6216
